Organism: Homo sapiens
Source: Harmonizome dataset Tahoe Therapeutics Tahoe 100M Perturbation Atlas
Set type: drug perturbation
Association: gene-drug perturbation associations by differential expression of gene following drug perturbation
Measurement: gene expression by RNA-seq

Increased expression (100):
MDM2 PRELID2 RAD51B PDE4D PABPC1 GOLGA4 TBL1XR1 ZNF292 PDE8A KMT2C DSCAM NRXN3 ETV6 AKAP9 HNRNPA1 CDK19 EEF2 PARD3B PHLPP1 SEMA5A RPS12 UGT1A6 CSTPP1 CDC42SE2 MUC13
CCPG1 P4HA1 PTEN PTBP3 CCSER1 SH3RF2 SORL1 KMT2E RFX3 CXADR TSPAN8 PNISR SHROOM3 KIF16B MLLT3 ADAM10 EEF1A1 LARGE1 ANK3 MGAT5 ARID5B GFPT1 ARHGEF12 TAF15 NEBL
ASCC3 ATP1B1 DENND4C WWC1 TNIP1 LPP MED13L FAM13A MX1 OGA SMYD3 MTUS1 RBPJ PCBP2 WWOX EXT1 CLIC5 ATXN1 SPATS2L MON2 PLAC8 MYH9 BABAM2 DERA PLOD2
EIF4B MEF2C STAT1 HERC1 ANKRD12 ZBTB20 DDX60 MYO1D FNIP1 FTH1 FHIP1A PIP5K1B N4BP2L2 SBF2 GCNT1 RNF213 FER SREK1 VPS13C ZZEF1 METTL15 LOC105378220 SPTBN1 YEATS2 NKTR

Decreased expression (100):
CD55, LMO7, THSD4, FLNB, ANXA2, MSI2, GPRC5A, ITGA2, TMSB10, ACTG1, EZR, PKM, GAPDH, PPP3CA, RPLP1, F3, ITGA6, PTPRG, SLC7A11, MYOF, HSPA5, LRRFIP1, HSP90AA1, TBC1D8, GMDS,
PHLDA1, ITPRID2, HSP90B1, HSPD1, SPON1, MPRIP, SEMA4B, SERPINE2, PCDHB16, ARIH1, SERPINB5, CEMIP, EGFR, RPL4, OXSR1, KRT18, RAP1B, BAIAP2L1, RIMKLB, LAMA4, SLTM, S100A10, SLC38A2, EGR1, ASPH,
PRSS3, PTPRR, FERMT1, FOXO1, RPLP0, MYO1E, NAB1, ITGB4, KRT8, RPS24, ZSWIM6, ACTN4, POTEF, SH3D19, TJP1, PSD3, PHLDB2, CEACAM5, LOC112694756, LAMB3, ANTXR2, TNFAIP8, PERP, MICAL2, EMP1,
CCND1, DNAJA1, PITPNC1, CTBP2, LGR5, ERRFI1, FBXO11, CLDN4, RPL32, SLCO1B3-SLCO1B7, PTPRB, RBM25, HMGA1, MYO5B, PPARG, COBL, DSG3, DCBLD2, MTAP, PIK3AP1, FOSL1, UBE2H, CALB1, RACK1, EPHA2

Set: Trametinib (DMSO_LoVo
Trametinib (DMSO perturbation in LoVo cell line (Tahoe Therapeutics)
